LJP006 MDAMB231 3H-geldanamycin-0.04
Homo sapiens, Enrichr library LINCS L1000 Chem Pert

Set type: genes differentially expressed after treatment with a drug or compound
Resource: https://clue.io/

Up-regulated or higher (21):
A2M, ABCC5, CD55, CD9, DNAJB1, HSPA1A, HSPA6, HSPA8, HSPH1, IFI27, IFI44L, IFITM1, IGKC, LTBP1, LYPD1, MBP, POLG2, RRAD, SELENOP, TIMP3, TRA2A

Down-regulated or lower (30):
- CA12 (carbonic anhydrase 12)
- CHI3L1 (chitinase 3 like 1)
- E2F2 (E2F transcription factor 2)
- GABRP (gamma-aminobutyric acid type A receptor subunit pi)
- GALNT3 (polypeptide N-acetylgalactosaminyltransferase 3)
- GALNT7 (polypeptide N-acetylgalactosaminyltransferase 7)
- HOXA10 (homeobox A10)
- IGF2BP3 (insulin like growth factor 2 mRNA binding protein 3)
- LDHB (lactate dehydrogenase B)
- LTF (lactotransferrin)
- NLRP2 (NLR family pyrin domain containing 2)
- OXCT1 (3-oxoacid CoA-transferase 1)
- PALLD (palladin, cytoskeletal associated protein)
- PDLIM5 (PDZ and LIM domain 5)
- PLOD2 (procollagen-lysine,2-oxoglutarate 5-dioxygenase 2)
- POSTN (periostin)
- PROM1 (prominin 1)
- RHOBTB3 (Rho related BTB domain containing 3)
- S100A7 (S100 calcium binding protein A7)
- S100A8 (S100 calcium binding protein A8)
- SFRP1 (secreted frizzled related protein 1)
- SFRP4 (secreted frizzled related protein 4)
- SPINT2 (serine peptidase inhibitor, Kunitz type 2)
- SPP1 (secreted phosphoprotein 1)
- TES (testin LIM domain protein)
- TFF1 (trefoil factor 1)
- TFF3 (trefoil factor 3)
- TPD52L1 (TPD52 like 1)
- TTC39A (tetratricopeptide repeat domain 39A)
- ZBTB18 (zinc finger and BTB domain containing 18)
